Stanozolol
Homo sapiens, Enrichr library LINCS L1000 Chem Pert Consensus Sigs

Set type: genes differentially expressed after treatment with a drug or compound
Resource: https://maayanlab.cloud/sigcom-lincs/#/Download

Up-regulated or higher (244):
PIM1 SIAH2 SOWAHC SOX9 TGFB1I1 KRT14 COL4A2 ZMIZ1 COL7A1 CHN1 SLC6A8 COL11A1 NR3C1 NOTCH2NLA BCL2L1 TMEM255A KLF9 SLC4A4 CPS1 ABL1 ALOX15B MME WFDC1 KIF5C ELOVL5
EFNB2 TPST1 CCN3 FEN1 ABLIM1 HSPA2 TRIB2 CYP1A1 BCAP31 TUBA4A MTTP ITGB5 TUBGCP3 ATP6V0E2 SOAT1 VAMP1 KRT7 LAMA3 AZGP1 MLLT11 PSMB4 SLC20A1 TRH MATN2 SLC16A1
CCDC86 MCAM TIMP4 NEFH TCEAL1 CLPX CDC42EP4 NES IRS2 HOXA11 BCHE KLK3 GSAP TUBB4B ZBTB18 ZHX2 ST6GALNAC2 TMEM45A PPARG SORL1 PIH1D1 PLIN2 UGT2B28 HSPA4L PSMB3
KDM3A KLK2 HERC5 PLOD2 EPHA3 GYPC BPGM HBD ST3GAL5 RRAGA STK10 C1R HHEX MELK ALAS2 MSMB WSB1 ENPP1 SLCO1B3 KRAS PLK2 KHDRBS3 NSDHL LYPD3 PARP12
SCGB1D2 OSER1 HLA-F TMEM14A POLG2 SYNM PCP4 TLK2 KRT5 MXI1 NTRK2 PIR NAV2 SCRG1 OAT SORD ABHD6 PECR ACKR3 SLC2A1 LCE2B ANKRD10 TBX3 LTF FERMT1
CD44 RHOA SIK1 GCLM TENT5A HLA-G MCOLN1 CNPY3 ODAM PMP2 ASXL2 FBN2 CERK PSMB8 TUBA3D ABCG2 SPRY2 RCBTB1 LIPG PTPRC TBXA2R GDPD5 G6PD PLP1 VEGFA
AQP3 NKX3-1 PAN2 HSPB8 CLGN IL13RA2 SPART L1CAM MAOB PCNA SMAD7 PRDX2 DCT BTN3A3 KRT17 SLC47A1 AGT GABRP ACTC1 DIO2 CCNA1 TGFBI ARG1 HSD11B1 SERPINB5
NPTX2 AHSP GPX2 HSPA8 DNAJA3 AKR1C3 MBP GATM FCGBP TMEM100 ADCY2 RTP4 ASTN2 ANXA6 ITGB4 FABP7 PLCB3 UGDH HLA-B PIP LGALS8 SNCA KANK1 MAD2L1 GOLGA8A
TARP ARHGEF7 C4BPB UBB EPB42 BTG1 TRIM29 PAGE4 PLEKHB1 ZCCHC2 PLA2G2A SRD5A1 TNC RBM3 SERPINE2 VASH1 IFI6 TSPYL5 PRL SLC25A13 ELANE FUBP3 PGRMC2 PLAAT4 FAM110B
FZD7 HOPX KCND3 MOSPD1 PRPF4 TYMS AKAP12 HLA-C CA2 OSBPL10 GCLC NSG1 KAZN HPGD ANO1 MAP3K8 DNMT1 JMJD6 PLAC8

Down-regulated or lower (248):
SH3GLB1, TNFRSF11B, SPARC, ATXN1, DOCK4, CST3, MAOA, PELI1, LRRC17, PTPRK, SLC35G2, USP13, CDKN1A, BID, KCTD12, IFI27, VTCN1, CNIH4, CADM1, SLC6A14, F2RL1, SCNN1A, CHST15, RAD51C, ELF3,
NRGN, TTC19, SEPHS1, TNFRSF12A, GMDS, SNAP25, ACTA2, BLNK, PREPL, DCN, HEBP2, EEF1E1, MTF2, RGS5, ESRP1, SSBP2, NCBP2, MALL, PLK1, ATP6V1D, MECOM, SORT1, TM4SF1, OXCT1, RPS26,
LDLR, FNTA, ERBIN, CCNB1, PI3, ANK3, FUCA1, IGFBP6, FNBP1L, MMD, TLR5, EVL, TNFRSF17, COL9A3, LEFTY1, LRRFIP1, PLEKHA1, MSL1, TPM4, SELENOP, CEACAM7, PJA2, LCN2, RPS6KA2, STC1,
CCL21, PAK1, NIPSNAP2, RRAS2, EEF1A2, JAG1, S100A9, SEL1L3, BIK, KCNJ2, EVI2A, MRPL33, CCL20, CD93, SVIL, DEPTOR, DHCR24, CXCL3, ECHDC3, DAZAP2, DSG2, NPY, SPINK1, SH3BP5, SLC7A7,
PMEPA1, LMO2, MAPKAPK5, DAXX, CLC, MZB1, GULP1, FNDC3B, TGFB1, IPO13, STAT3, ANKRD46, VGLL4, CLTB, MTX2, BAMBI, SMAGP, SFTPA2, ATP5F1C, PLXNC1, TFPI, CLIC4, DLD, TRMT13, CXCL14,
CEMIP, ASPN, ANXA1, CAPN1, RPS5, ADAMTS1, TMED5, BTG3, SH3YL1, NRP1, PRKAR2B, SCEL, LAMTOR5, STYXL1, CYCS, COCH, FGFR3, MEIS1, CSDE1, GPRC5A, IQGAP1, NCK1, ZNF281, VCAN, BZW2,
CERS2, SPRR3, KRCC1, TLR4, ALCAM, TEK, ADAMDEC1, TIAM1, ERO1A, CXCL2, DHRS9, MAFB, FUT8, SUB1, SLC39A8, CD302, PPP2R3C, DPYD, CEBPB, HEBP1, CCL2, DLC1, FAM171A1, TFPI2, PRG2,
OLFML3, ALB, GRIA2, PLCB1, AREG, PLAU, DMTF1, RTCA, PPP1R1A, CCL19, GATA6, GASK1B, OSBPL9, HSPD1, SLC38A2, ARHGAP32, SERPINA1, RGS17, ADH1B, CARMIL1, ENPP2, AHNAK, CALB1, RESF1, CARHSP1,
RNF144A, GALNT11, NVL, UMOD, DIP2C, TBC1D9B, POSTN, DEFB1, HOMER1, FEZ2, TWF2, ATP11B, FOLR1, STXBP2, DDX42, PEX11A, CFI, RNASE1, ATP1A1, RBMS1, AMPD1, CSTA, CDC123, TAC1, COG5,
HDDC2, SYT1, GIMAP4, KLHL9, PODXL, CXCL12, S100A7, TARBP1, JCHAIN, MGP, ZFPM2, PHOX2B, PIK3C2B, CLIC5, EMCN, BAX, JPT2, CHRNA3, PPP1R3C, DYNC1I2, EAF2, CAV1, LTBP1
